Compound: CP-645525-01
Species: Homo sapiens
Database: DSigDB
Evidence: expression signature from Connectivity Map microarrays

Up in MCF7 cells (16):
- ACLY (ATP citrate lyase)
- CCNG2 (cyclin G2)
- CYP51A1 (cytochrome P450 family 51 subfamily A member 1)
- GDF15 (growth differentiation factor 15)
- HMGCR (3-hydroxy-3-methylglutaryl-CoA reductase)
- HMGCS1 (3-hydroxy-3-methylglutaryl-CoA synthase 1)
- INSIG1 (insulin induced gene 1)
- KLHL24 (kelch like family member 24)
- LDLR (low density lipoprotein receptor)
- LPIN1 (lipin 1)
- LRRD1 (leucine rich repeats and death domain containing 1)
- LSS (lanosterol synthase)
- MVD (mevalonate diphosphate decarboxylase)
- SCD (stearoyl-CoA desaturase)
- SQLE (squalene epoxidase)
- TMED2 (transmembrane p24 trafficking protein 2)

Down in PC3 cells (13):
- HTATSF1 (HIV-1 Tat specific factor 1)
- LMNB1 (lamin B1)
- IGFBP5 (insulin like growth factor binding protein 5)
- CTSZ (cathepsin Z)
- BAX (BCL2 associated X, apoptosis regulator)
- DCAF7 (DDB1 and CUL4 associated factor 7)
- RCC1 (regulator of chromosome condensation 1)
- AP1S1 (adaptor related protein complex 1 subunit sigma 1)
- COG5 (component of oligomeric golgi complex 5)
- EYA4 (EYA transcriptional coactivator and phosphatase 4)
- HIRA (histone cell cycle regulator)
- APH1A (aph-1A gamma-secretase subunit)
- RBM3 (RNA binding motif protein 3)

Up in PC3 cells (14):
- DDIT4 (DNA damage inducible transcript 4)
- DENND3 (DENN domain containing 3)
- FABP4 (fatty acid binding protein 4)
- FGFBP1 (fibroblast growth factor binding protein 1)
- INSIG1 (insulin induced gene 1)
- KLHL24 (kelch like family member 24)
- LDLR (low density lipoprotein receptor)
- LPIN1 (lipin 1)
- NUPR1 (nuclear protein 1, transcriptional regulator)
- PHLDA3 (pleckstrin homology like domain family A member 3)
- RANGAP1 (Ran GTPase activating protein 1)
- SEC14L1 (SEC14 like lipid binding 1)
- SQLE (squalene epoxidase)
- TRIB3 (tribbles pseudokinase 3)
